Sodium Nitroprusside-6 mg/kg in Saline-Rat-Heart-1d
Rattus norvegicus, Enrichr library DrugMatrix

Set type: genes differentially expressed in rat or human cells and tissues after a compound
Resource: https://ntp.niehs.nih.gov/drugmatrix/

Up-regulated or higher (321):
Acaa2, Acadm, Acads, Acat1, Acot13, Acsl1, Acta1, Actr10, Add3, Afg3l2, Akr1b1, Alas1, Aldh6a1, Amfr, Ankmy2, Anp32e, Anxa2, Apoo, Araf, Arid2, Arl6ip5, Armc10, Asic3, Atp1b1, Atp5mf,
Bag3, Bckdhb, Bfar, Bola3, Bri3, Brk1, Btbd1, Bzw2, Casq2, Cav3, Ccr5, Cd1d1, Cd320, Cd36, Cdc50a, Cfap20, Chchd3, Churc1, Cisd1, Cited4, Ckm, Clic5, Clk4, Clpx, Clu,
Cops2, Cops4, Coq3, Coq5, Cox18, Cox5a, Cox6a2, Cox7b, Cpne3, Cpt1b, Cpt2, Crat, Creg1, Cs, Csrp3, Ctnnal1, Ctsf, Cul3, Cx3cl1, Cycs, Cyp51, Dcn, Decr1, Dennd5a, Dhdds,
Dlc1, Dnpep, Doc2g, Dusp5, Echdc2, Echs1, Eci3, Eef1b2, Eef2, Efr3a, Ehd1, Ehd2, Ehd4, Eif2s3, Eif3h, Eif4e, Emc2, Esd, Etf1, Etfb, Fabp4, Fahd2a, Fhl1, Fhl2, Fitm2,
Fkbp1a, Fmc1, Fth1, Fyttd1, Glrx3, Gmpr, Gpx3, Grpel1, Guk1, Gyg1, Habp4, Hacd1, Hadh, Hadhb, Hdip1, Herpud1, Hibadh, Hikeshi, Hk1, Hopx, Hsd17b10, Hspb6, Hspb7, Hspb8, Hspe1,
Htra1, Hypk, Idh3a, Idh3g, Ing4, Isca1, Itga7, Itgb1bp2, Ivd, Ivns1abp, Kcnt1, Kdelr1, Kgd4, Kiaa1191, Klc1, Klhl41, Kmt2b, Lamtor2, Ldb3, Ldhal1, Lgals1, LOC364802, LOC494529, LOC690109, Lrfn4,
Ltap1, Luc7l2, Macrod1, Mcee, Me3, Memo1, Mlip, Mrpl11, Mrpl15, Mrpl28, Mrpl32, Mrpl4, Mrpl45, Mrps15, Mrps23, Mrps28, Mrps5, Mrps7, Mrps9, Msrb1, Mtch2, Mtfp1, Mtus1, Mtx2, Mxd4,
Myl3, Ndfip1, Ndufa10l1, Ndufa5, Ndufaf3, Ndufb10, Ndufb5, Ndufb7, Ndufs2, Ndufs6, Ndufs7, Ndufv2, Nit2, Nlgn2, Nme1, Nnt, Nop53, Npc2, Npepl1, Ntmt1, Nudt7, Pacc1, Park7, Parl, Pcsk7,
Pde4dip, Pdlim3, Pdlim4, Pdp1, Pecr, Pfdn1, Pfdn5, Pgp, Phb2, Pla2g5, Plaat3, Plbd1, Pln, Plpbp, Pnpla2, Polr2f, Popdc2, Ppargc1a, Ppfibp1, Ppp2ca, Psenen, Psmb7, Ptp4a3, Pxmp2, Rab12,
Rab21, Rab3a, Rack1, Ran, Rangrf, Rbis, Rbm18, Rbpms, Rbpms2, Retreg1, Retsat, Rexo4, RGD1561117, Rhoa, Rmdn1, Rnf139, Rnf7, Rock2, Rpl10a, Rpl12, Rpl29, Rpl32, Rpl35a, Rps11, Rps17,
Rps19, Rps6, Rtn2, Ryk, Scp2, Sdf4, Sdhb, Sec11c, Selenof, Selenop, Serf2, Sert1, Sesn1, Sgcb, Slc16a1, Slc25a20, Slc25a3, Slc25a30, Slc2a4, Smim3, Smim7, Snw1, Snx3, Sod2, Sorbs2,
Sparc, St3gal5, St3gal6, Stau2, Stn1, Sypl1, Tbca, Tcp1, Tfam, Tgm2, Tgoln2, Timm10, Timm17a, Timm8a1, Tmem11, Tmem134, Tmem147, Tmem14c, Tmem150a, Tmem212, Tmem41a, Tmem50b, Tmem80, Tmem82, Tnni3,
Tnni3k, Tpd52l1, Tpm1, Tppp3, Trappc2l, Trappc8, Trim35, Tsen34, Ttc1, Ttc19, Txlnb, Ube2g2, Ugp2, Uqcrh, Vcf1, Vdac3, Vps25, Wsb2, Ybx1, Zfp330, Zfp707l1

Down-regulated or lower (279):
Abra, Acsl3, Acta2, Actn2, Adam15, Adamts1, Adamtsl4, Agrn, Aifm1, Akap4, Akr1a1, Akt1, Amhr2, Ankrd10, Anpep, Ap2m1, Apoe, Arl1, Armcx3, Asah1, Atf3, Atp5f1a, Atp5f1d, Atp5mc3, Atp5pb,
Atp5po, Atp6v1f, Bpgm, Btg2, Bzw1, C1qb, C1qbp, C1qc, Calm2, Casq1, Cav1, Cavin1, Ccdc141, Ccl2, Ccn2, Ccnd2, Ccng1, Ccni, Cd63, Cd74, Cdc42, Cdh17, Chpt1, Ckap5, Clic2,
Cltc, Cnot8, Coa5, Col2a1, Col4a1, Col4a5, Col5a1, Col6a1, Coq10a, Coq7, Cpd, Cr1l, Crym, Csnk1d, Cstb, Cxcl11, Cxcl9, Ddc, Dek, Depp1, Dlgap2, Dram2, Dsp, Dstn, Dync1li2,
Dynll1, Ece1, Eif2b4, Eif2s1, Eif2s2, Eln, Emc6, Ets1, Fabp1, Fabp2, Fem1b, Flna, Folr1, Fos, G0s2, G3bp2, Gfm1, Gja1, Gnb1, Gpc1, Gstp1, Hmgb2, Hmgn1, Hnrnpm, Hprt1,
Hrc, Hrg, Hspa5, Hspa8, Ibsp, Icam1, Id1, Ier2, Ifrd1, Igfbp5, Il2rg, Immt, Inha, Ip6k1, Irf9, Irx4, Jade1, Jun, Jup, Kansl2, Kdelr2, Klf4, Kmt5a, Lamb1, Laptm4b,
Ldhb, Lgals3, Lmod2, LOC100910558, LOC120101643, LOC685548, Lrpprc, Lrrfip1, Ltbp4, Maf1, Marchf6, Marcksl1, Mavs, Mdh2, Mfge8, Mgp, Micos10, Mmp2, Mpc1, Mrfap1, Mrpl16, Mrps35, Msantd4, Myadm, Mybpc3,
Myh9, Mylk3, Nap1l4, Ndufa3, Ndufaf8, Ndufb11, Ndufb8, Nek9, Neurl2, Nexn, Nfib, Nid2, Nptxr, Nrep, Obscn, Os9, Ostf1, Pabir1, Pan3, Pdia3, Penk, Pgam1, Phldb1, Picalm, Pklr,
Plcg1, Plec, Plk2, Pmp22, Pnrc1, Podxl, Pofut2, Postn, Ppp1cb, Ppp1r18, Ppp2cb, Prap1, Prc1, Prkar1a, Prpf19, Prph, Prpsap2, Psma1, Psma5, Psmb10, Psmb9, Psmc5, Psmd3, Psme1, Pts,
Puf60, Qki, Rad23b, Ramp2, Rbm39, Rere, RGD1561181, Rpl23, Rpl6, Rps20, Rps3a, Rraga, RT1-Da, Rtl8a, S100g, Serpina3c, Sertad2, Sfpq, Sh3bgr, Shank3, Slc25a4, Slc38a2, Slc4a1ap, Slc7a1, Smad5,
Snrpb, Sorbs1, Sptbn1, Srrm2, Srsf5, Stat3, Stmn1, Strn4, Sub1, Suclg1, Swi5, Tacr1, Tagln2, Tardbp, Tcf4, Tmem38a, Tmpo, Tnf, Tnfrsf12a, Tnfsf12, Tns1, Tob2, Tomm22, Tpbg, Tpcn1,
Tpm2, Tpm4, Tpt1, Trak1, Trim28, Trim63, Triobp, Tsc22d1, Tspan3, Ttyh3, Tuba1b, Tubb4b, Tubb5, Txnip, Uba2, Ube2b, Ubl3, Ubqln1, Usp2, Vdac2, Vegfa, Vim, Wars1, Wnk1, Xirp1,
Zeb1, Zfand6, Zfp36, Zfp36l1
